Organism: Homo sapiens
Source: Enrichr library LINCS L1000 Chem Pert
Set type: genes differentially expressed after treatment with a drug or compound
Resource: https://clue.io/

Up-regulated or higher (38):
ADCK2, LAMA1, SNAP25, KRIT1, ZNF91, ALDH18A1, CACYBP, EHD2, ITGB5, KAT6B, FBXO9, PDIA6, PVR, AHCYL2, NR1H2, GNA15, VAPB, IGFBP2, AGTR1, KCNK1, NR2E3, KIF18B, EAPP, ZNF10, IGFBP1,
ART3, CDK10, CEP83, CDC45, APOE, AGTR2, STXBP1, BRD3OS, ZP2, RASA1, RRP12, NFIB, CDKL3

Down-regulated or lower (55):
AASS, ACTB, ADAM17, AK2, ALDH9A1, ALDOA, APEH, ASGR1, BIRC3, BMP8A, C19orf53, C1QB, CADM4, CAPN10, CCKAR, CENPS, CLEC1B, CLN5, CLSPN, CNOT8, COL11A1, COL1A2, COMT, COX7A2, CRB1,
CRBN, CREB1, CYP4B1, DBH, DNAJC1, DSN1, DYNC1LI2, EIF2B3, FERMT2, FEZ2, GABRP, GJB5, HEMK1, HFE, HLA-DOA, IFI44L, ITGB5, MACF1, MSX1, MTA1, PKD1L1-AS1, POLD4, PRUNE1, RNMT, SIRT3,
TUBB6, ZWILCH, ZWINT, ZXDB, ZXDC

Gene list: CPC007 A375 6H-ag14361-10.0
